Organism: Mus musculus
Source: Enrichr library TF Perturbations Followed by Expression
Set type: genes differentially expressed after knockdown, knockout, mutation or overexpression of the named gene
Resource: http://www.ncbi.nlm.nih.gov/geo/

Up-regulated or higher (367):
Septin8, Ptgs2, Slc31a2, Rnd1, Ophn1, Entpd1, Id3, Ypel2, Oas2, FUT10, Skil, Ctnna1, Asph, Drc12, Abcg2, Pcyt1a, Ppp1r9b, Cysltr1, Sp140, Clec11a, C1qtnf12, Parp16, Hspa1b, Rbfox2, Gab1,
Ephx1, Rsu1, Tbxa2r, Kirrel1, Cyria, Ctnnd1, Tspan2, Acan, Cacng4, Tceal1, Hmbox1, Ptgr1, Sema7a, Cd3d, Ltbr, Arhgap5, Rilpl2, Pimreg, Nckap1, Slc7a11, Fgd1, Isg15, Ap1g2, Tmcc1, Mx2,
Lrig1, Tor3a, Gpr146, Plekhf1, Nsg1, Matn2, Wwc2, Cdc42ep4, St7l, Rbms2, Plekhg3, Pak1, Bace1, Dock7, Thrb, Alox5ap, Hbegf, Tmem176b, Dstyk, Grn, Syt13, Plcl1, Rgs3, Cd4, Ndrg1,
Apbb2, Eif4ebp1, Frmd4a, Olfml3, Abi2, Tceal8, Sik1, Tnip2, Alcam, Gpx8, Acox1, Igsf10, Gmpr, Spred1, Dio2, Lfng, Laptm4b, Tbc1d4, Parp14, Pxylp1, Maged1, Eif2ak2, Tmem65, Upk1b, Tns3,
Enc1, Sertad4, Ica1, Dock1, Ifitm2, Gstm1, Rxra, Adgre5, Cox6b2, Gbp5, Snx33, Cd81, Scn2b, Myh10, B4galt4, Syde1, Tsc22d1, Dennd2c, Ddx60, Gpr162, Itga9, Sav1, Hhipl2, Fzd7, Vwce,
Pitpnm2, Atp2b4, Efemp2, Ptpn14, Nfam1, Spin4, Uty, Syt14, Ceacam1, Cdkl5, Plxnb2, Gkap1, Rbpms, Tcf4, Vipr2, Lrrc49, Pkn3, Tst, Crppa, Dhx58, Il5, Layn, Fjx1, Cyth4, Ldaf1,
Tpd52, Prkra, Arhgap21, Fyn, Emp1, H19, Mir675, B3gnt5, Ppic, Lrp1, Irf7, Cdkn1a, Ajuba, Ctdspl, Snord87, Plpp2, Gprc5b, Slc39a4, P3h3, Hsd17b11, Phlda1, Rps6kc1, Pon3, Arsi, Myo1b,
Ociad2, Spata6, Srgap2, Myo10, Tmem132a, Hfe, Itga5, Flrt1, Slc44a1, St6galnac3, Tnf, Kif13a, Nmb, Igll1, Marveld1, Anxa5, Acy3, Peli2, Phldb1, Baiap2, Abca1, Usp18, Khk, Blvrb, Mdfi,
Ptgfrn, Noxo1, Emilin1, Adgrl2, S100a1, Hhat, Tmem176a, Abtb3, Cmtm3, Ifi44, Lrrc23, Snord58b, Inpp1, Stc1, Ier2, Ddit4, Cldn12, Lamb2, Pld2, Ifit1, Gbp2, Rag2, Rdh10, Cttn, Renbp,
Fam163b, Igf1r, Rab34, Raph1, Ier3, Lmcd1, Coro2b, Nphs2, Irgm1, Rcor3, Cntnap2, Eng, Plk2, Irf9, Nr4a1, Wasf1, Plpp3, Ston1, Spry2, Atp10a, Zc3h12c, Tdrd5, Dkkl1, Iqgap3, Mansc1,
Deptor, Igfbp4, Cldn4, Orai3, Tulp3, Rgl1, Kansl1l, Ccdc141, Rtp4, Kcnj14, Ttbk2, Vash2, Wdfy4, Tfe3, Arhgef12, Tnfsf11, Rassf8, Capn11, Rgs10, Oas3, Mib1, Rhoj, Lxn, Erbb3, Cacnb3,
Trip6, Socs2, Ptk7, Itga6, Adss1, Ddx3y, Rny3, Sdc1, Myof, Aldh1l1, Vcl, Bbs4, Agl, Apoe, Ikzf3, Zcchc24, Zcchc3, Phactr2, Msantd3, Hes1, Ifitm3, Cd200, Tnfsf9, Ifih1, Wscd1,
Isg20, Pck2, Irs1, Gfpt2, Mpzl2, Arhgef5, Ldlrap1, Slc27a2, Dgkg, H1f0, Gria2, Trib1, Wls, Mindy1, Ncf2, Scn4b, Inka1, Vkorc1, Stk3, Cyfip1, Myzap, Zfp36, Xaf1, Trim6, Rgcc,
Psrc1, Bcl6, Il12a, C2cd2, Nqo1, Pdgfrb, Pde2a, RNU7-1, Vav3, Gsap, Lhpp, Plxdc1, Parp12, Pip4p2, Nf1, Bex1, Plxnd1, Tifab, Rsad2, Il6st, Nr4a3, Ldlrad3, Abcg1, Gpr83, Rasgef1b,
Pros1, Gfi1b, Slc17a9, Sntb2, Mcub, Lsr, Ube2l6, Nynrin, Ctdsp2, Cmpk2, Tbx21, Ninj1, Uaca, Nab2, Pmaip1, Fosb, Ifi27

Down-regulated or lower (136):
- Ccr9 (C-C motif chemokine receptor 9)
- Adgrg3 (adhesion G protein-coupled receptor G3)
- Aim2 (absent in melanoma 2)
- Arap2 (ArfGAP with RhoGAP domain, ankyrin repeat and PH domain 2)
- Arhgap26 (Rho GTPase activating protein 26)
- Arid5b (AT-rich interaction domain 5B)
- Atp1b1 (ATPase, Na+/K+ transporting, beta 1 polypeptide)
- Atp8b4 (ATPase, class I, type 8B, member 4)
- Batf (basic leucine zipper transcription factor, ATF-like)
- Bcat1 (branched chain aminotransferase 1, cytosolic)
- Bcl11a (BCL11 transcription factor A)
- Blk (Blk proto-oncogene, Src family tyrosine kinase)
- Card6 (caspase recruitment domain family, member 6)
- Cd2 (CD2 antigen)
- Cd44 (CD44 antigen)
- Cd52 (CD52 antigen)
- Cd53 (CD53 antigen)
- Cd69 (CD69 antigen)
- Cd72 (CD72 antigen)
- Cd74 (CD74 antigen (invariant polypeptide of major histocompatibility complex, class II antigen-associated))
- Cd8a (CD8 subunit alpha)
- Cd93 (CD93 antigen)
- Cdh1 (cadherin 1)
- Celf2 (CUGBP, Elav-like family member 2)
- Clcn5 (chloride channel, voltage-sensitive 5)
- Clec12a (C-type lectin domain family 12, member a)
- Ccr4 (C-C motif chemokine receptor 4)
- Colq (collagen like tail subunit of asymmetric acetylcholinesterase)
- Cpa3 (carboxypeptidase A3, mast cell)
- Ctla4 (cytotoxic T-lymphocyte-associated protein 4)
- Ctse (cathepsin E)
- Cyp39a1 (cytochrome P450, family 39, subfamily a, polypeptide 1)
- Cyp51 (cytochrome P450, family 51)
- Cysltr2 (cysteinyl leukotriene receptor 2)
- Dclk2 (doublecortin-like kinase 2)
- Dennd3 (DENN domain containing 3)
- Dnai4 (dynein axonemal intermediate chain 4)
- Dynlt5 (dynein light chain Tctex-type 5)
- Ehd3 (EH-domain containing 3)
- Epcam (epithelial cell adhesion molecule)
- F2r (coagulation factor II thrombin receptor)
- Fabp5 (fatty acid binding protein 5, epidermal)
- Fam72a (family with sequence similarity 72, member A)
- Fanci (Fanconi anemia, complementation group I)
- Fdft1 (farnesyl diphosphate farnesyl transferase 1)
- Fdps (farnesyl diphosphate synthetase)
- Fignl1 (fidgetin-like 1)
- Fis1 (fission, mitochondrial 1)
- Gimap6 (GTPase, IMAP family member 6)
- Gimap7 (GTPase, IMAP family member 7)
- Got1 (glutamic-oxaloacetic transaminase 1, soluble)
- Gpr65 (G-protein coupled receptor 65)
- Hcst (hematopoietic cell signal transducer)
- Hmgcr (3-hydroxy-3-methylglutaryl-Coenzyme A reductase)
- Hmgcs1 (3-hydroxy-3-methylglutaryl-Coenzyme A synthase 1)
- Hmgcs2 (3-hydroxy-3-methylglutaryl-Coenzyme A synthase 2)
- Idi1 (isopentenyl-diphosphate delta isomerase)
- Il12rb1 (interleukin 12 receptor, beta 1)
- Il12rb2 (interleukin 12 receptor, beta 2)
- Il2ra (interleukin 2 receptor, alpha chain)
- Il7r (interleukin 7 receptor)
- Ina (internexin neuronal intermediate filament protein, alpha)
- Insig1 (insulin induced gene 1)
- Itga4 (integrin alpha 4)
- Itgae (integrin alpha E, epithelial-associated)
- Itgb2 (integrin beta 2)
- Kdm7a (lysine (K)-specific demethylase 7A)
- Klhl4 (kelch-like 4)
- Kmo (kynurenine 3-monooxygenase)
- Lifr (LIF receptor alpha)
- Lonrf1 (LON peptidase N-terminal domain and ring finger 1)
- Lpar2 (lysophosphatidic acid receptor 2)
- Lss (lanosterol synthase)
- Mcoln3 (mucolipin 3)
- Mei4 (meiotic double-stranded break formation protein 4)
- Mfsd2a (MFSD2 lysolipid transporter A, lysophospholipid)
- Mfsd8 (major facilitator superfamily domain containing 8)
- Mir128-1 (microRNA 128-1)
- Mir16-1 (microRNA 16-1)
- Mrgpre (MAS-related GPR, member E)
- Msmo1 (methylsterol monoxygenase 1)
- Mtrr (5-methyltetrahydrofolate-homocysteine methyltransferase reductase)
- Mvd (mevalonate (diphospho) decarboxylase)
- Mzb1 (marginal zone B and B1 cell-specific protein 1)
- Nefh (neurofilament, heavy polypeptide)
- Nkg7 (natural killer cell group 7 sequence)
- Padi2 (peptidyl arginine deiminase, type II)
- Pglyrp2 (peptidoglycan recognition protein 2)
- Pla2g4c (phospholipase A2, group IVC (cytosolic, calcium-independent))
- Plaat3 (phospholipase A and acyltransferase 3)
- Plcg2 (phospholipase C, gamma 2)
- Ppm1l (protein phosphatase 1 (formerly 2C)-like)
- Prelid2 (PRELI domain containing 2)
- Prr13 (proline rich 13)
- Psd4 (pleckstrin and Sec7 domain containing 4)
- Rab19 (RAB19, member RAS oncogene family)
- Rab33a (RAB33A, member RAS oncogene family)
- Rab37 (RAB37, member RAS oncogene family)
- Rap1gap2 (RAP1 GTPase activating protein 2)
- Rasa4 (RAS p21 protein activator 4)
- Rasgrf2 (RAS protein-specific guanine nucleotide-releasing factor 2)
- Rftn1 (raftlin lipid raft linker 1)
- Rgs1 (regulator of G-protein signaling 1)
- Rgs18 (regulator of G-protein signaling 18)
- Rnf125 (ring finger protein 125)
- Runx3 (runt related transcription factor 3)
- Samsn1 (SAM domain, SH3 domain and nuclear localization signals, 1)
- Scin (scinderin)
- Serpine2 (serine (or cysteine) peptidase inhibitor, clade E, member 2)
- Serpini1 (serine (or cysteine) peptidase inhibitor, clade I, member 1)
- Slc14a1 (solute carrier family 14 (urea transporter), member 1)
- Slc15a2 (solute carrier family 15 (H+/peptide transporter), member 2)
- Slc17a4 (solute carrier family 17 (sodium phosphate), member 4)
- Slc25a53 (solute carrier family 25, member 53)
- Slc2a3 (solute carrier family 2 (facilitated glucose transporter), member 3)
- Slc37a3 (solute carrier family 37 (glycerol-3-phosphate transporter), member 3)
- Slc9a9 (solute carrier family 9 (sodium/hydrogen exchanger), member 9)
- Snx10 (sorting nexin 10)
- Sorl1 (sortilin-related receptor, LDLR class A repeats-containing)
- Spns3 (SPNS lysolipid transporter 3, sphingosine-1-phosphate (putative))
- Sstr2 (somatostatin receptor 2)
- St6galnac1 (ST6 (alpha-N-acetyl-neuraminyl-2,3-beta-galactosyl-1,3)-N-acetylgalactosaminide alpha-2,6-sialyltransferase 1)
- Tamalin (trafficking regulator and scaffold protein tamalin)
- Tes (testin LIM domain protein)
- Tespa1 (thymocyte expressed, positive selection associated 1)
- Tmsb10 (thymosin beta 10)
- Tox2 (TOX high mobility group box family member 2)
- Trib2 (tribbles pseudokinase 2)
- Tspan9 (tetraspanin 9)
- Tubb2a (tubulin, beta 2A class IIA)
- Tubb2b (tubulin, beta 2B class IIB)
- Vamp4 (vesicle-associated membrane protein 4)
- Vdr (vitamin D (1,25-dihydroxyvitamin D3) receptor)
- Xist (inactive X specific transcripts)
- Zcwpw1 (zinc finger, CW type with PWWP domain 1)
- Zmat5 (zinc finger, matrin type 5)

Set: IKZF1 KO MOUSE GSE46093 CREEDSID GENE 2547
Study: GSE46093
